haloperidol-2663
Homo sapiens, Harmonizome dataset CMAP Signatures of Differentially Expressed Genes for Small Molecules

Set type: small molecule perturbation
Association: gene-small molecule associations by differential expression of gene following small molecule perturbation
Measurement: gene expression by microarray

Increased expression (98):
ACSM5, AGAP2, AGMAT, AIM2, ANKH, APOBEC3G, BAZ2A, BICDL1, BLZF1, BMP7, BORCS6, CACNB3, CATSPERZ, CAV1, CCL7, CCSER2, CCT8, CDC42, CDY1, CHMP6, CHRND, CHRNE, COL17A1, CRTC1, DCAF17,
DCAF4, DCLK2, DGKE, DGKQ, DIAPH2, EDRF1, ELK4, ENTPD7, FAIM, FGL2, FNTB, GABRA2, GK3, GNAO1, HAP1, HCRTR2, HEMK1, HIPK3, HNMT, HOXD1, IDS, IFI6, JAK3, KCTD20, KIF1C,
LHX3, LMX1B, LRP1, MCTP2, MTUS1, N4BP2L2, NAB1, NMBR, NQO1, NRP1, NRP2, NUP50, OPRPN, PAPPA2, PARP3, PDLIM5, PFKFB2, PGCKA1, PHTF2, PLA2G2A, PRO2964, QSER1, RAB11FIP5, RANBP1, RHBDD3,
SCG5, SLC12A5, SLC12A7, SLC25A23, SMAD5, SNX13, SOX15, SPOCK2, STX7, SULT2B1, TNFRSF13B, TPD52L1, TRD, TRIM25, TRPS1, USP53, USP6NL, VPS13B, VWA8, ZBTB18, ZCCHC14, ZER1, ZNF280B

Decreased expression (96):
GATA6, KHDRBS2, DOCK5, AK1, TTLL1, SETMAR, ARMCX4, CYP39A1, KMT5A, UPK3A, LIME1, TFAP4, ZNF219, GNG4, PRDM12, UNC13A, TMEM212, CD3D, EPHB6, SLITRK5, CNN1, DSPP, ZNF276, PRF1, NLGN1,
KCNA5, GSDMD, MTHFSD, LIN7B, MXD3, CXCL2, ENTPD5, ACOX2, CABP2, CCDC106, TRPV1, BTF3P12, MRPS18C, PCBP4, IFT81, NFE2L3, RIN2, EEIG1, GSTZ1, LILRB4, RNF123, SNX16, HPSE, AEN, CLEC2D,
PRR7, LOC729164, CGA, ZNF747, ENO3, SYNPO2L, ANKRD40, PKD1L1-AS1, VEGFC, KRT81, TMEM254, CDON, P2RY11, FKBPL, METTL16, RTL8A, RAB3IL1, NOL6, PYGB, LIMD2, SIX3, CLCF1, CPTP, USP32, H2AC17,
DOC2A, PMP22, RBFOX1, BNC2, STEAP4, HPR, TOM1, TM7SF2, ROBO3, JAM3, ZBTB25, ELOA2, HAMP, FBXL6, KDM8, FZD4, SLC9A1, DTX2, RPL13P5, MBL1P, LY6D
